# CPC006 H1299 6H-b675700.cdx-0.0399999991059

Organism: Homo sapiens
Source: Enrichr library LINCS L1000 Chem Pert
Set type: genes differentially expressed after treatment with a drug or compound
Resource: https://clue.io/

Up-regulated or higher (83):
AAK1, ADRA2C, ALG8, ALOX5AP, ALPK1, AP3S2, ARID1A, ARID5A, ASGR2, ATG4B, B9D2, BRCA2, BSPRY, C6orf15, CCDC25, CCL25, CDH3, CDHR1, CENPC, CETN1, CHD4, CHRM3, CNTN1, COL11A2, COL4A3,
DBH, DICER1, DMP1, DR1, DVL1, EDA, EMILIN1, ERBIN, ERLIN1, FNBP1, GAPDH, GRID2, GRM4, HDC, HNF4G, HOMER2, HSP90B1, HSPH1, IDS, IGHM, ITGB5, ITGB6, JUN, LOXL1, MAPKAPK5-AS1,
MCOLN1, MELK, MNAT1, MPC2, NOP16, NPY, NR0B1, NR0B2, NREP, PHGDH, PKP3, POU3F2, PPCDC, PRDX6, PTK2B, PTMA, PTPN22, PXDC1, RAB27A, REG1CP, RPL18, RTN3, SLC27A3, TANC2, TBC1D1,
TBPL1, TMEM258, UBE3B, UBQLN2, UTP25, VIPAS39, XPNPEP1, ZNF586

Down-regulated or lower (74):
CTTN, ATF4, FXYD7, ZNF821, IDH1, PYGL, LINC01565, KIR3DX1, ZNF862, GH1, CAMK1G, CD52, FH, AIMP2, SPAG1, CD164, KLHDC8A, HLA-DMA, IL1R1, EHMT1, BMAL1, ABCA6, ATP5PD, DDR1, TGFBR2,
SKIC2, ARHGAP33, KCNA2, BLOC1S1, XPO7, CD93, OR2W1, ARID3B, CIB2, EGFR, CAB39, HOOK1, CHN2, ANGEL2, PYCR3, ASAP3, TLE1, ELAVL4, CACNB1, PRKCI, MTCL1, BLNK, CCL5, HEMK1, GNAI2,
DTNA, TAF1A, RAD50, ASCL1, GNAS, HBB, DHRS2, EFNA4, ADAMTS7, CXCR6, CYP1A1, POLD4, ABHD2, HLA-DRA, GULP1, HESX1, TNFRSF25, PSMG1, CDK10, KCND3, ERAP1, FNDC3A, KLF3-AS1, ATP2B1
